Organism: Homo sapiens
Source: Harmonizome dataset LINCS L1000 CMAP Chemical Perturbation Consensus Signatures
Set type: small molecule perturbation
Association: gene-small molecule associations by differential expression of gene following small molecule perturbation
Measurement: gene expression by L1000 assay

Increased expression (326):
RPS23, RPS18, RPL23A, RPL41, RPS10, RPL7A, RPL32, RPL31, RPL9, TRAPPC10, RPL21, ATF7IP2, RPL30, SLC9A6, TMEM164, YIF1B, RPS15A, CENPO, MTHFSD, PDIA5, TDP1, RPS14, CRTC1, SEPTIN8, NUDT2,
RPS15, APBB3, TNFAIP1, RPLP0, RPS24, PLXNA3, RPL27A, NOS2, RBM34, RPS4X, RPL39, RPL27, PCDHA5, GDPD2, GPR107, TCF3, NFKBIL1, PEX2, TREML2, TAF6L, TMPRSS4, WDR48, RAB21, EPM2A, SYK,
ZBTB39, SLC18A3, USP6NL, MBTPS1, SEC61A2, RPS27A, ABI2, CCL22, TET3, ZNF592, BTNL3, DSC2, GPR173, CLEC16A, PRMT7, NDUFAF1, RPS13, SF3B4, RAB11FIP1, NAAA, TSPAN1, MAPK14, CRYZL1, SLC26A2, TACO1,
ANKRD26, KLK12, RTF1, TTPAL, SYT5, KHSRP, ZNF839, AP3B1, KLK14, RPLP1, ZNF106, MYCNOS, PSME3IP1, ENPP2, LIPE, SLC6A2, C6orf47, PITRM1, CTRL, KCNIP2, LPCAT3, SCAND2P, PRDM4, STRN, CIDEC,
TM7SF2, PRKCG, LARGE1, GUCA1B, GPR161, SLC35C1, HLA-DOA, MED9, VPS26C, SLC38A12, GFRA3, NOX5, CDC37L1, GIGYF2, MTRF1, MTMR4, PTPN21, RNF8, AQP7, ZC3H13, ARK2N, PSTPIP2, SIK2, BRAF, EPN1,
BCL2L2, FOXO1, PRRG2, PLCL2, ZNF428, HERC2, ZBTB7B, IBA57, SACK1E, NAP1L3, IRAK4, SLC18A2, B3GNT3, ERC2, ZFC3H1, ZNF8, TGIF2, PITPNA, ARID3A, TYRO3, DKKL1, PLTP, SH3GL3, PRMT2, TFDP2,
SLC35E1, GAB2, RAB35, SAMD4B, RPL37A, PLEKHA8P1, PHKG2, FAM222B, OSBPL11, RGS6, PDIA2, MEF2A, SYNE2, DAPK1, ARAP2, CALY, XRCC1, MTR, MSL3, SST, FBXO46, RPS21, PAIP2B, CCNH, ITSN1,
MBL1P, MLYCD, PACS2, MYL7, PCDHB3, PALMD, CASP6, SMARCC1, LRP8, TFF3, MRPS31, ZNF609, CYB5R2, MGAT3, HEATR1, RAB4B, MMP10, RPS27, DAG1, ELK4, TRAK1, C1GALT1C1, TCF15, ECE2, PIP4K2B,
ISOC1, P2RX4, CCNJ, CYTH3, ACAA1, MDFIC, STK38L, PITX3, PGAP1, MCCC1, INS, MCTP2, FTO, AOC1, HIVEP1, TBC1D17, CYP46A1, CRYGD, PCNT, LANCL2, SLC66A3, RPS6KA3, CAMLG, RETSAT, QKI,
ATAD2B, TNPO2, EXOC2, NHLH1, SLC39A8, PWWP3A, HADHA, C3orf36, HSPB8, RPL13, WFS1, ZFYVE9, SLC7A6, CDK5R1, SLC25A40, IL18BP, HECA, RASSF7, OR7A10, OR12D2, TULP4, ACTL7A, ABR, AKAP13, ASXL1,
UNC93B1, RAB3GAP2, TTC23, SLC25A28, CYLD, CRYBG3, LRPAP1, MARCHF2, MC1R, TULP1, HERC1, TM2D3, AGPAT2, PURA, HDAC11, HLA-DQB2, SPTBN4, ITFG1, NCBP1, PIGZ, TAP2, DNAAF8, PTCRA, DOCK2, CEACAM4,
EML1, JPT2, ACTR1A, MAPK9, PCYT1A, EFNA1, LIG3, BRPF1, SNPH, ADAM28, MYL10, ATP2B4, CLBA1, TMEM50B, ZNF576, IGFALS, NOS3, SLC35D1, CYP4F12, PAPSS2, MOSPD2, ZZEF1, TCTN1, R3HDM2, STRA6,
TERF2, FIG4, PRDX6, PPP6R2, DTX3, EDC3, BCL2L11, CAPN7, ADPRH, SLC9D1, RPL4, CD80, SLPI, PPP1R1A, ELK1, ZC3H14, CES1, CAMKMT, INF2, MPPE1, TSPYL4, FBN1, SCN5A, CCNT1, TXNDC15,
CHMP1B

Decreased expression (458):
NME1, MMP27, LINC00588, TBC1D29P, TECTA, FAM76A, TCP10L, TRPM2, COL8A2, CNGB3, PYCR1, CFAP68, LATS1, AMELX, LDLRAD4, GRM7, FRMPD4, FBXO4, IFNA14, LGALS13, MCM3, ARPC1B, IFNA4, CROCCP3, ST8SIA3,
ATG10, TPM1, IFNA1, SEPTIN9, PCDH11X, H2AX, HS3ST3B1, ENO1, CTAGE11P, SEC14L3, U2AF2, TRPC3, COX8A, MAGIX, ASCL3, TRPC5, PPT1, PRKG1, GSC2, CSN3, SLC45A2, ASIC1, SNRPF, ULBP1, GP6,
KRTAP4-7, GLRA1, NAA50, IFNA10, SDC1, MRPL12, IFNA5, KCNJ10, TRIM3, TMEM50A, KLF2, GPR18, GRIA3, RUNX2, SEC14L1P1, HGS, SPHK1, TAS2R13, OR2B2, MAGEC3, TSPAN9, HADHB, KIRREL1, NPBWR2, PAX4,
SLC5A4, ARFGAP3, DNAJC28, SH3BGRL3, ZIC4, CAPZB, ELOA2, TMEM147, SLC25A6, LMAN1L, SCGB1D1, PPM1F, KCNH1, IFNA21, SDCBP, RAG2, TMEM109, DLG2, UBA2, LAG3, GRM8, OR7E24, MC2R, TEX41, GRM6,
SRSF3, MYOC, F2RL3, H1-0, EIF2B1, LINC00652, USH2A, SHQ1, H2BC14, KCNJ3, MMP20, TAB1, CCDC30, HRH4, RIC3, POU2F3, WDR45B, PCDH12, S100A11, VDAC2, LOXL2, SSR2, GRM1, HDHD5, MACROH2A1,
PCNP, TMX2, NPPB, GABRB3, HECW1, H2AZ1, CHD2, CNKSR2, CTSL, GALR1, TLL1, HTR2C, NMU, KNL1, UNC5C, BTG4, CA1, ZNF257, TRPM1, CCL16, TFAP2B, SUMO4, GARNL3, MUC7, EFNA2,
FBXO7, CPNE1, TUBB6, FAM114A1, GRM5, DUSP21, ZNF80, HNRNPR, FN3KRP, HLA-F-AS1, TLR8, RANBP1, GPR19, NLGN1, ADGRV1, PSMB4, POU1F1, PYHIN1, RNF32, CYP2U1, TAS2R9, EIF3D, BTN1A1, GRPR, NPVF,
GABRA6, MPG, LASP1, DENR, CADM4, NBEA, CRCP, PTPN12, C5AR2, USP48, KRT31, WSCD2, TOP2A, ZNF780B, MBNL1, SERBP1, FGF4, COPZ1, CLCN5, MLANA, APAF1, PICALM, ARIH2, DIAPH3, NANOG,
SCN7A, CDK2AP1, CTNNA3, GDF11, ABI3BP, WRNIP1, LOC100130331, IGFBP7, KCNMA1, ATP5MC2, TMX1, MYRIP, TMC7, CTAGE1, KCNK3, ATP1B3, CNOT9, MCM6, JHY, DNAJC9, PPP4R1, CACNB2, ERN1, OR2B6, SPTA1,
UQCR10, LINC00339, CMKLR2, FCMR, BRINP1, RRM2, KRT35, PLEKHA2, IFNA7, NEB, CD68, AIPL1, DLGAP5, DDI2, AMELY, ARG2, SCN1A, GABRB2, INCENP, SNRPN, GAL, CNR2, MDH2, SCARF1, SNRPE,
GDF15, S100A7, MCM5, ZFP2, PRAMEF12, ATXN3L, TYMS, DPPA4, HK1, ANXA2, COPS7B, KDELR2, NPLOC4, MINAR1, MAK16, KIR2DS4, TSBP1, KLHL29, PSMB2, CACNG2, PMF1, RERGL, PACC1, SLC8A1, FBXW10B,
CYP4A11, KRTAP1-3, YRDC, EPB41L2, NID2, AZGP1P1, CCDC198, NPY2R, GYPC, TAS2R3, WDR74, SNRPB, TAS2R8, OPRM1, TRMT112, PRSS8, RACGAP1, EIF4H, IKZF3, M6PR, LRRTM4, H3-3B, PHLDA1, ASPSCR1, DROSHA,
SP4, RPS6KA6, TUBA4A, H2BC3, FAM110B, FOXI1, LDLRAP1, PPFIA4, ZWINT, KERA, EIF4EBP1, HNRNPH1, DAB1, RBPMS, MAGEB2, GLS, GNA12, OR3A2, MGST2, REXO2, TP53AIP1, EPHA2, GPX5, DALRD3, BPNT1,
SPTLC3, RASA1, BMP8B, ACSL6, DYM, RGR, SLITRK3, MED15, CPNE7, TRIM9, GGA1, PPBPP2, GDF3, STAG3L4, EVC, ZNF205-AS1, CACNA2D1, POU4F2, HHIPL2, MRGBP, PREX2, EXOSC1, GNB1, NASP, ZNF442,
SUPT16H, GSPT1, ZNF674, ZNF345, NMBR, CUL5, COL19A1, CNTN5, SEPTIN7, NELFCD, EOLA2-DT, KRT12, LGALS1, HCRTR2, GALNT14, MICU1, GNG13, PPP1R14B, OR1A1, RPA1, PRR13, C1orf105, SMIM14, ISL1, AIRIM,
SEMG1, CRTAM, HSPBP1, P4HA1, FGF12, CHRNA4, MID2, IARS2, GMPS, ARSL, PAK2, NRIP2, DDX4, TUFM, GNGT1, NRN1, BTC, LRRC37A4P, TULP2, TMCO1, KAZN, LBH, NPTX1, VENTXP1, CTDSPL,
RBL1, C1orf21, IFNA16, ADSL, ZBTB6, GPN1, SSX7, UTF1, RECQL4, GAGE1, PTBP1, ENOPH1, SH2D3C, TNFRSF1A, ZNF280B, USP49, PLA2G4C, STK39, SAGE1, SLC26A4, CISD1, ARHGEF12, GNAS, LUZP2, GMPR2,
CSRP2, KRIT1, PDE6B, SFI1, XKR8, RPS25, PPARGC1A, CYP39A1, LRRC14, CDH9, UBB, PRR16, ADARB1, GABRA3, OR2J3, FXYD5, CD5L, PDZRN4, CILK1, ESRRG, MAB21L1, RHBDL1, TEAD1, USP27X, CER1,
PRR14L, BMPR1B, GPR75, NOL10, TPD52L2, ESRRB, HTR7P1, KRTAP9-9

Gene list: BRD-K46623934
